Organism: Homo sapiens
Source: Harmonizome dataset Carcinogenome Chemical Perturbation Carcinogenicity Signatures
Set type: small molecule perturbation
Association: gene-small molecule perturbation associations by differential expression of gene following small molecule perturbation
Measurement: gene expression by L1000 assay

Increased expression (24):
INTS3, AGL, WFS1, PPARG, SMARCD2, TIMM17B, MYO5C, PLEKHJ1, TLCD3A, DPY19L4, HADHB, SNX17, SCML2, NBEAL2, SCAND1, PCBD1, VPS8, SDHB, RPS6KA1, LAMA2, S100A4, PRKAG1, HSPA4L, ZNF106

Decreased expression (48):
MRPS2, FPGS, CHMP4B, TNIP1, TES, PCNA, TXNDC9, CRK, CD320, PFN1, RBM34, SLC7A5, SNRPB2, TENT4A, PAEP, TIMP1, RAI14, KCNK12, MFGE8, PPP1R26, TXNRD1, PANK2, DCK, TRIB3, MSN,
ENTR1, HIF1A, CSNK1G3, ZMAT3, BFAR, TMEM127, SEC16A, SOWAHC, ZNF667, PARP6, ORM1, TBCC, OSTM1, KRTAP1-1, TNFRSF17, SLC30A1, CEND1, ZNF79, EXTL1, TRAPPC10, CDS2, ZFPM1, KCNK3

Gene set: CRCGN015_MCF10A.TP53.M_24H:D06
fm550 perturbation at 24 h in MCF10A.TP53.M (Carcinogenome)
